# aminophenazone

Organism: Homo sapiens
Source: DSigDB
Evidence: expression signature from Connectivity Map microarrays

Up in MCF7 cells (1):
LINC00273
